Gene set: LJP006 MCF10A 3H-dasatinib-0.37
Species: Homo sapiens
Database: Enrichr library LINCS L1000 Chem Pert
Set type: genes differentially expressed after treatment with a drug or compound
Resource: https://clue.io/

Up-regulated or higher (74):
ADD3, AKR1B10, AOC1, BASP1, BST2, CA1, CDKN1C, CEACAM1, CEACAM6, CHN1, CNOT4, COX7A1, CP, CRABP1, CXCR4, DEFB1, DEPTOR, EDN3, EDNRA, FBLN1, FSD1, FXYD3, FZD10, GABRP, HERC6,
HOXA5, ID1, IMPA2, IRS2, KLF4, LEPR, MEIS1, MGP, MMP7, NDN, NDRG1, NFIL3, PCOLCE, PDE4B, PEG3, PERP, PLAGL1, PLCB1, PPP1R3C, PROM1, PRR15L, RARRES1, RGCC, RGS1, RGS2,
S100A9, S100P, SCD5, SDC2, SFRP1, SIK1, SLC26A2, SLPI, SOD2, SRGN, TCIM, TFPI, TGM2, TMSB15A, TMT1A, TNFSF10, TOB1, TPD52, TRIM29, TRPS1, TSC22D3, TUBA1A, ZFP36L2, ZNF331

Down-regulated or lower (29):
ACTN1, AMIGO2, BDNF, CCN1, CELF2, CEP15, CHAC1, CHIC2, CILP, DHRS2, EGR2, EGR3, FOSL1, GATA6, HMGA2, IL1B, KDM3A, NEFL, NRN1, OXTR, PCP4, PHLDA1, SERPINE1, SNAP25, SPRY2,
THBS2, TIMP1, TMEM158, TXNRD1
